Organism: Homo sapiens
Source: Harmonizome dataset CM4AI KOLF21J CRISPRi Gene Perturbation Atlas
Set type: gene perturbation
Association: gene-gene perturbation associations by differential expression of gene A following perturbation of gene B
Measurement: gene expression by RNA-seq

Increased expression (228):
LAPTM5, HORMAD1, CNTNAP4, ERN2, TNFSF15, AADACL4, PDE7B, TCL1A, LRG1, TNFSF10, KCNMB1, IRAK2, WNT3A, CD5, SRMS, NAPSA, SLC5A8, FGD2, SACK1A, GPR52, SLC26A9, UGT1A8, GFRA3, ARSF, SLC39A5,
SPRR1B, EPHB3, RAMP3, EMCN, FBRS, EYA4, OR6B3, ASCL5, ASCL1, GPR179, SERPINC1, CHRNA10, RNF39, PCDH8, C2orf80, C9orf152, ARRDC2, RGPD4, PARP10, KHDC3L, OXCT2, WNT8B, MYO1G, TMEM215, TMEM276-ZFTRAF1,
ELFN2, DDC, ST6GALNAC1, CD300LF, HEY1, DUSP2, SPRR2F, FMO2, C9orf43, SLC2A7, VSIR, SMIM41, SPMIP7, DRC5, SPATA31H1, MAP3K4-AS1, CIMIP3, RAMACL, GREP1, EZHIP, DEFB131B, MYOCOS, MIOX, MYL10, DTD1,
ANXA10, LIX1, LYSMD2, CCDC17, COX7A1, TMEM229A, ATP13A4, ELAVL4, ZNF99, CFHR3, IDO2, OVOL3, ACE2, SHC4, PABPC1L2B, TAS1R1, FAM131C, PGA3, GSC, SLC9A4, AWAT1, TLR7, XPNPEP2, DQX1, FRAT1,
MAB21L3, IRGM, VHL, ENTPD3, MUC16, KCNN4, DHH, SLC22A24, ANKS4B, TMEM204, HOOK2, BPIFB1, KLHL6, KCNS1, BTNL2, KLRB1, CXCR2, CYP1A1, NOP14, LRRIQ3, TAS2R50, IL21R, RNF128, LRRK2, FBXL22,
HMGB4, LGALS12, C1orf105, ERVV-2, MEIS1, ADAM18, ETV3L, TTC22, PDE11A, TEX29, TRIM7, CCNI2, CSDC2, RELN, ITGA10, ITGB3, AQP6, SLC17A8, RBM24, OTOP1, DAW1, BCL2L15, CD27, ADRA2A, TULP4,
RECK, RPA4, NBPF9, SLC25A41, PAG1, PLA2G4D, LRRC74A, CMTM2, BOLL, SEC22C, DNAJC22, DEFB134, TBC1D28, SLITRK1, C9orf57, ITLN1, FNDC8, WFDC10A, TGM7, SLC51B, MR1, TEX19, RBMXL3, ADAM29, CH25H,
OR56A3, KRTAP5-10, SLC13A1, BCOR, IRF7, DAB2IP, MISFA, TK2, SFXN3, RETSAT, EPHB2, PHF21B, ZSCAN22, CAGE1, HDAC10, MATN3, LAMA2, C10orf105, RPSA2, MPPE1, AQP4, RPGRIP1, PHB1, FRMD4B, SLC38A9,
STK25, RNF122, UBR2, GFOD2, LEFTY2, SCAMP5, PABPN1, TNFRSF11B, CNEP1R1, ERICH1, TIMP2, TTC39C, RAB5IF, STX5, NEXN, ZNF529, MAPK13, CCK, CNGB3, MAP7D2, MYBPC2, PLK3, MYRF, BEX5, RSPO2,
SPIN2A, TRIM46, F13A1

Decreased expression (109):
- MARCHF4 (membrane associated ring-CH-type finger 4)
- EAPP (E2F associated phosphoprotein)
- CPNE8 (copine 8)
- ATAD2 (ATPase family AAA domain containing 2)
- MCEE (methylmalonyl-CoA epimerase)
- HAP1 (huntingtin associated protein 1)
- SV2B (synaptic vesicle glycoprotein 2B)
- DDX39A (DExD-box helicase 39A)
- KLHDC8B (kelch domain containing 8B)
- WSCD2 (WSC domain sialate O sulfotransferase 2)
- TOR4A (torsin family 4 member A)
- AKAP12 (A-kinase anchoring protein 12)
- MAMSTR (MEF2 activating motif and SAP domain containing transcriptional regulator)
- BANK1 (B cell scaffold protein with ankyrin repeats 1)
- ELF3 (E74 like ETS transcription factor 3)
- XBP1 (X-box binding protein 1)
- PITPNM3 (PITPNM family member 3)
- BORCS7 (BLOC-1 related complex subunit 7)
- ZNF653 (zinc finger protein 653)
- DCX (doublecortin)
- SCN4B (sodium voltage-gated channel beta subunit 4)
- TGFB2 (transforming growth factor beta 2)
- PPP1R16A (protein phosphatase 1 regulatory subunit 16A)
- XRCC5 (X-ray repair cross complementing 5)
- BCL2L10 (BCL2 like 10)
- BCDIN3D (BCDIN3 domain containing RNA methyltransferase)
- RSPH6A (radial spoke head 6 homolog A)
- BRICD5 (BRICHOS domain containing 5)
- ENPEP (glutamyl aminopeptidase)
- ANO3 (anoctamin 3)
- NOL3 (nucleolar protein 3)
- HIPK4 (homeodomain interacting protein kinase 4)
- ABCC3 (ATP binding cassette subfamily C member 3)
- SRL (sarcalumenin)
- PLN (phospholamban)
- FMO3 (flavin containing dimethylaniline monoxygenase 3)
- PIRT (phosphoinositide interacting regulator of transient receptor potential channels)
- CD70 (CD70 molecule)
- ABCA9 (ATP binding cassette subfamily A member 9)
- IL1R1 (interleukin 1 receptor type 1)
- LINC02610 (long independently transcribed non-coding RNA 2610)
- SMCHD1 (structural maintenance of chromosomes flexible hinge domain containing 1)
- FCGR2A (Fc gamma receptor IIa)
- POLR2J2 (RNA polymerase II subunit J2)
- PCDHA3 (protocadherin alpha 3)
- HHEX (hematopoietically expressed homeobox)
- ATP5MGL (ATP synthase membrane subunit g like)
- ETV2 (ETS variant transcription factor 2)
- HSD17B1 (hydroxysteroid 17-beta dehydrogenase 1)
- SLC47A1 (solute carrier family 47 member 1)
- PPP1R3G (protein phosphatase 1 regulatory subunit 3G)
- OAZ3 (ornithine decarboxylase antizyme 3)
- ACKR3 (atypical chemokine receptor 3)
- LCT (lactase)
- ANKRD31 (ankyrin repeat domain 31)
- TTBK1 (tau tubulin kinase 1)
- LYL1 (LYL1 basic helix-loop-helix family member)
- RIPPLY2 (ripply transcriptional repressor 2)
- UPK1A (uroplakin 1A)
- RIN1 (Ras and Rab interactor 1)
- INSM1 (INSM transcriptional repressor 1)
- GRM2 (glutamate metabotropic receptor 2)
- IL12A (interleukin 12A)
- NT5C1B (5'-nucleotidase, cytosolic IB)
- LKAAEAR1 (LKAAEAR motif containing 1)
- GABRR2 (gamma-aminobutyric acid type A receptor subunit rho2)
- DMXL1 (Dmx like 1)
- ZNF774 (zinc finger protein 774)
- PNMA3 (PNMA family member 3)
- KDM1A (lysine demethylase 1A)
- MARS1 (methionyl-tRNA synthetase 1)
- BORCS6 (BLOC-1 related complex subunit 6)
- CCDC88B (coiled-coil and HOOK domain protein 88B)
- DOHH (deoxyhypusine hydroxylase)
- GON7 (GON7 subunit of KEOPS complex)
- CBR3 (carbonyl reductase 3)
- CMYA5 (cardiomyopathy associated 5)
- SPDYE10 (speedy/RINGO cell cycle regulator family member E10)
- HIVEP2 (HIVEP zinc finger 2)
- RARS2 (arginyl-tRNA synthetase 2, mitochondrial)
- ZNF708 (zinc finger protein 708)
- PFKFB2 (6-phosphofructo-2-kinase/fructose-2,6-biphosphatase 2)
- ZBTB46 (zinc finger and BTB domain containing 46)
- MLEC (malectin)
- PANK3 (pantothenate kinase 3)
- PRKAG1 (protein kinase AMP-activated non-catalytic subunit gamma 1)
- EYS (EGF-like photoreceptor maintenance factor)
- INSC (INSC spindle orientation adaptor protein)
- IFI16 (interferon gamma inducible protein 16)
- S100A4 (S100 calcium binding protein A4)
- CHTOP (chromatin target of PRMT1)
- VAV2 (vav guanine nucleotide exchange factor 2)
- PEX11G (peroxisomal biogenesis factor 11 gamma)
- FKBP14 (FKBP prolyl isomerase 14)
- MKNK1 (MAPK interacting serine/threonine kinase 1)
- MARVELD2 (MARVEL domain containing 2)
- TRPS1 (transcriptional repressor GATA binding 1)
- DDAH2 (DDAH family member 2, ADMA-independent)
- EDNRB (endothelin receptor type B)
- NMD3 (NMD3 ribosome export adaptor)
- ERRFI1 (ERBB receptor feedback inhibitor 1)
- LDAH (lipid droplet associated hydrolase)
- ZMYM3 (zinc finger MYM-type containing 3)
- PYGO2 (pygopus family PHD finger 2)
- SLC16A12 (solute carrier family 16 member 12)
- UBE2E1 (ubiquitin conjugating enzyme E2 E1)
- SINHCAF (SIN3-HDAC complex associated factor)
- TSLIG1 (tRNA splicing ligase complex subunit 1)
- ACP6 (acid phosphatase 6, lysophosphatidic)

Gene set: C2CD5
C2 calcium-dependent domain containing 5.  (NCBI Entrez Gene Database, 9847)
